Gene set: Par overview functions genes, PMC5342167 (Table1)
Species: Homo sapiens
Database: Enrichr library Table Mining of CRISPR Studies
Study: PMC5342167
Set type: hits from tables of published CRISPR screens

Genes (17):
PLCXD1, CSF2RA, GTPBP6, SHOX, CRLF2, IL3RA, VAMP7, P2RY8, DHRSX, CD99, AKAP17A, SLC25A6, PPP2R3B, ASMT, ASMTL, SPRY3, IL9R
